CPC006 HT29 24H-gemcitabine-0.08
Homo sapiens, Enrichr library LINCS L1000 Chem Pert

Set type: genes differentially expressed after treatment with a drug or compound
Resource: https://clue.io/

Up-regulated or higher (102):
- PTMA (prothymosin alpha)
- DLK2 (delta like non-canonical Notch ligand 2)
- AGRN (agrin)
- PSMA7 (proteasome 20S subunit alpha 7)
- DRD1 (dopamine receptor D1)
- DSN1 (DSN1 component of MIS12 kinetochore complex)
- BNC2 (basonuclin zinc finger protein 2)
- SRC (SRC proto-oncogene, non-receptor tyrosine kinase)
- CARD8 (caspase recruitment domain family member 8)
- CEP68 (centrosomal protein 68)
- SOD2 (superoxide dismutase 2)
- KCND3 (potassium voltage-gated channel subfamily D member 3)
- UTP25 (UTP25 small subunit processome component)
- AURKA (aurora kinase A)
- SPPL2B (signal peptide peptidase like 2B)
- APOC4 (apolipoprotein C4)
- RPL31 (ribosomal protein L31)
- PLPBP (pyridoxal phosphate binding protein)
- SNX6 (sorting nexin 6)
- VEGFA (vascular endothelial growth factor A)
- AVPR2 (arginine vasopressin receptor 2)
- ALDH3B1 (aldehyde dehydrogenase 3 family member B1)
- PRDM4 (PR/SET domain 4)
- FOXO3 (forkhead box O3)
- RNASEH2A (ribonuclease H2 subunit A)
- ZSCAN32 (zinc finger and SCAN domain containing 32)
- ST6GALNAC2 (ST6 N-acetylgalactosaminide alpha-2,6-sialyltransferase 2)
- NISCH (nischarin)
- KDM5B (lysine demethylase 5B)
- PLXDC1 (plexin domain containing 1)
- ZNF493 (zinc finger protein 493)
- SQLE (squalene epoxidase)
- KLHL27 (kelch like family member 27)
- ENTPD4 (ectonucleoside triphosphate diphosphohydrolase 4)
- KRT31 (keratin 31)
- PKP3 (plakophilin 3)
- PRPF4 (pre-mRNA splicing tri-snRNP complex factor PRPF4)
- CD84 (CD84 molecule)
- PLS1 (plastin 1)
- IL2RB (interleukin 2 receptor subunit beta)
- CACNA1G (calcium voltage-gated channel subunit alpha1 G)
- LMF2 (lipase maturation factor 2)
- SLC30A10 (solute carrier family 30 member 10)
- GTF2H2B (general transcription factor IIH subunit 2B (pseudogene))
- POP5 (POP5 ribonuclease P/MRP subunit)
- CCDC144A (coiled-coil domain containing 144A)
- DCAF11 (DDB1 and CUL4 associated factor 11)
- ERC2 (ELKS/RAB6-interacting/CAST family member 2)
- BMP7 (bone morphogenetic protein 7)
- PLXNA1 (plexin A1)
- CD320 (CD320 molecule)
- PLA2G2E (phospholipase A2 group IIE)
- DUSP7 (dual specificity phosphatase 7)
- COLGALT2 (collagen beta(1-O)galactosyltransferase 2)
- CLDND1 (claudin domain containing 1)
- ANKRA2 (ankyrin repeat family A member 2)
- NTRK2 (neurotrophic receptor tyrosine kinase 2)
- PLXNB1 (plexin B1)
- POP4 (POP4 ribonuclease P/MRP subunit)
- CAPZA2 (capping actin protein of muscle Z-line subunit alpha 2)
- CNPPD1 (cyclin Pas1/PHO80 domain containing 1)
- RBMX (RNA binding motif protein X-linked)
- RFPL2 (ret finger protein like 2)
- SRGN (serglycin)
- TMEM165 (transmembrane protein 165)
- ASGR2 (asialoglycoprotein receptor 2)
- CRB1 (crumbs cell polarity complex component 1)
- PODXL (podocalyxin like)
- TAPBPL (TAP binding protein like)
- MPC2 (mitochondrial pyruvate carrier 2)
- CBLL1 (Cbl proto-oncogene like 1)
- NOP14-AS1 (NOP14 antisense RNA 1)
- P4HTM (prolyl 4-hydroxylase, transmembrane)
- KLF1 (KLF transcription factor 1)
- SSTR3 (somatostatin receptor 3)
- AASS (aminoadipate-semialdehyde synthase)
- STK38 (serine/threonine kinase 38)
- CDV3 (CDV3 homolog)
- CRELD2 (CRELD disulfide isomerase 2)
- SND1-IT1 (SND1 intronic transcript 1)
- IPPK (inositol-pentakisphosphate 2-kinase)
- NR4A2 (nuclear receptor subfamily 4 group A member 2)
- CASKIN2 (CASK interacting protein 2)
- DNAH3 (dynein axonemal heavy chain 3)
- CLU (clusterin)
- ACSF2 (acyl-CoA synthetase family member 2)
- KCNJ5 (potassium inwardly rectifying channel subfamily J member 5)
- IL16 (interleukin 16)
- BRD3OS (BRD3 opposite strand)
- DYRK2 (dual specificity tyrosine phosphorylation regulated kinase 2)
- KDM4A (lysine demethylase 4A)
- SLC22A1 (solute carrier family 22 member 1)
- LONRF3 (LON peptidase N-terminal domain and ring finger 3)
- MOG (myelin oligodendrocyte glycoprotein)
- EIF3B (eukaryotic translation initiation factor 3 subunit B)
- GCLC (glutamate-cysteine ligase catalytic subunit)
- PRKCH (protein kinase C eta)
- GET1 (guided entry of tail-anchored proteins factor 1)
- P2RY13 (purinergic receptor P2Y13)
- GNA11 (G protein subunit alpha 11)
- KRT84 (keratin 84)
- HEXB (hexosaminidase subunit beta)

Down-regulated or lower (65):
- ALB (albumin)
- SKP1 (S-phase kinase associated protein 1)
- NOS3 (nitric oxide synthase 3)
- CES2 (carboxylesterase 2)
- FLNB (filamin B)
- ADK (adenosine kinase)
- FOLR1 (folate receptor alpha)
- INPP1 (inositol polyphosphate-1-phosphatase)
- DPP6 (dipeptidyl peptidase like 6)
- COBLL1 (cordon-bleu WH2 repeat protein like 1)
- PRB1 (proline rich protein BstNI subfamily 1)
- TBC1D31 (TBC1 domain family member 31)
- RPP38 (ribonuclease P/MRP subunit p38)
- TNIP1 (TNFAIP3 interacting protein 1)
- HMGCR (3-hydroxy-3-methylglutaryl-CoA reductase)
- HEBP2 (heme binding protein 2)
- OXCT1 (3-oxoacid CoA-transferase 1)
- FGFR2 (fibroblast growth factor receptor 2)
- TXNL4B (thioredoxin like 4B)
- ZSCAN2 (zinc finger and SCAN domain containing 2)
- PAICS (phosphoribosylaminoimidazole carboxylase and phosphoribosylaminoimidazolesuccinocarboxamide synthase)
- ATP5PF (ATP synthase peripheral stalk subunit F6)
- RIGI (RNA sensor RIG-I)
- ATP2B1 (ATPase plasma membrane Ca2+ transporting 1)
- PRKACA (protein kinase cAMP-activated catalytic subunit alpha)
- BEX4 (brain expressed X-linked 4)
- LPGAT1 (lysophosphatidylglycerol acyltransferase 1)
- CCPG1 (cell cycle progression 1)
- EN1 (engrailed homeobox 1)
- DHRS2 (dehydrogenase/reductase 2)
- LHFPL6 (LHFPL tetraspan subfamily member 6)
- ARHGAP25 (Rho GTPase activating protein 25)
- ARHGAP35 (Rho GTPase activating protein 35)
- ABHD2 (abhydrolase domain containing 2, acylglycerol lipase)
- ATXN1 (ataxin 1)
- ASS1 (argininosuccinate synthase 1)
- HOXA10 (homeobox A10)
- C10orf95 (chromosome 10 open reading frame 95)
- NCK2 (NCK adaptor protein 2)
- ASB1 (ankyrin repeat and SOCS box containing 1)
- RPN1 (ribophorin I)
- BBIP1 (BBSome interacting protein 1)
- XK (X-linked Kx blood group antigen, Kell and VPS13A binding protein)
- HROB (homologous recombination factor with OB-fold)
- CSNK1A1 (casein kinase 1 alpha 1)
- URI1 (URI1 prefoldin like chaperone)
- TSPAN6 (tetraspanin 6)
- AFF1 (ALF transcription elongation factor 1)
- DAXX (death domain associated protein)
- AGPAT2 (1-acylglycerol-3-phosphate O-acyltransferase 2)
- GABRE (gamma-aminobutyric acid type A receptor subunit epsilon)
- TFDP1 (transcription factor Dp-1)
- GNA15 (G protein subunit alpha 15)
- DICER1 (dicer 1, ribonuclease III)
- CDK13 (cyclin dependent kinase 13)
- DOCK6 (dedicator of cytokinesis 6)
- CAPRIN2 (caprin family member 2)
- C6 (complement C6)
- DDX6 (DEAD-box helicase 6)
- SESN1 (sestrin 1)
- MRPL19 (mitochondrial ribosomal protein L19)
- NPC1 (NPC intracellular cholesterol transporter 1)
- NGRN (neugrin, neurite outgrowth associated)
- CACNA1I (calcium voltage-gated channel subunit alpha1 I)
- AP1S2 (adaptor related protein complex 1 subunit sigma 2)
